AE-94-OX50_10uM
Homo sapiens, Harmonizome dataset NIBR DRUG-seq U2OS MoA Box Gene Expression Profiles

Dose=10uM, N-(2,6-Dichloro-pyridin-4-yl)-2-{3-[2-(4-methyl-piperazin-1-yl)-2-oxo-ethyl]-2,4-dioxo-3,4-dihydro-2H-quinazolin-1-yl}-acetamide, S1PR2 antagonist;S1PR4 antagonist targeting S1PR4 (Novartis, 59317685)

Link: https://pubchem.ncbi.nlm.nih.gov/compound/59317685
Set type: drug perturbation
Association: gene-drug perturbation associations by differential expression of gene following drug perturbation
Measurement: gene expression by RNA-seq

Increased expression (44):
CRYAB ATP6V0B NNMT RPL31 ID3 HSPA1A UBC BEX2 RPS13 MYL2 SAA2 C19orf33 INSL4 KRT18 MFAP5 PFDN5 FAU HDAC5 SCG5 CD9 TIMP1 KISS1 RPL28 CD59 PDE4C
RPL19 CLIC5 UBA52 IFITM3 MYL12A MYL12B ENO3 SMIM29 PHPT1 TNNI3 GLRX TMSB10 CD63 C19orf53 UQCRQ IGFBP7 RPS9 GUK1 GSTO1

Decreased expression (13):
- TMSB4X (thymosin beta 4 X-linked)
- CALB2 (calbindin 2)
- RNPS1 (RNA binding protein with serine rich domain 1)
- KRT75 (keratin 75)
- SRRD (SRR1 domain containing)
- EIF3B (eukaryotic translation initiation factor 3 subunit B)
- ELAVL1 (ELAV like RNA binding protein 1)
- PEF1 (penta-EF-hand domain containing 1)
- PRPF19 (pre-mRNA processing factor 19)
- REXO2 (RNA exonuclease 2)
- CA12 (carbonic anhydrase 12)
- CDK4 (cyclin dependent kinase 4)
- INO80E (INO80 complex subunit E)
